Organism: Homo sapiens
Source: Enrichr library LINCS L1000 Chem Pert
Set type: genes differentially expressed after treatment with a drug or compound
Resource: https://clue.io/

Up-regulated or higher (118):
RFPL2, IGHM, RPA1, ALDH18A1, CASKIN2, NBR1, COPZ2, POU5F1P4, NQO2, XK, JPT2, ZNF10, TMEM97, CCL25, EP300, DVL1, RIMS2, AURKA, RFX1, POLG2, NCR3, HNF4G, PPP1R14B, ZNF586, VEGFA,
GPR22, DCTN5, TCP10L3, PPCDC, GRK6, VWA7, IQCH, GYG2, NPY, MNAT1, CD81, MTMR7, SLC29A1, C5, IER3IP1, GNAT1, WASHC3, SLC38A7, SMC1A, CHAF1B, ARHGAP22, ADH5, AASS, CNGB3, SPPL2B,
C6orf62, CYP2R1, C11orf71, DICER1, CFH, ZFAND5, NRIP3, NR4A2, UBE2C, PLSCR2, NOX4, HSPH1, MELK, RAD50, RNASEH2A, ANK1, ZC3H7B, TNFAIP8, SPINK2, DTL, RITA1, ARMC1, CD44, LETM1, NPEPL1,
DCAF11, CEP104, MAP2K2, ESR1, CCDC59, HOMER2, ABI2, UBQLN2, PODXL, CNTN1, RREB1, ARHGAP19, BSPRY, CETN1, DDX28, SERPINB3, PTMA, PHGDH, AKAP9, ANKRD12, FOXC2, PKLR, PTK2B, NREP, UBE3B,
PKIG, SIRT3, CLN3, MEIS3P1, AMACR, TGM2, OGT, AP2S1, PRCP, APOE, HSP90B1, HEMK1, SERPINB13, LIMCH1, CLCNKB, RFC5, AKAP8L, REEP4

Down-regulated or lower (36):
- ARID5B (AT-rich interaction domain 5B)
- HAND2 (heart and neural crest derivatives expressed 2)
- C2CD2 (C2 calcium dependent domain containing 2)
- STAT5B (signal transducer and activator of transcription 5B)
- CREB3L1 (cAMP responsive element binding protein 3 like 1)
- FOXG1 (forkhead box G1)
- XYLB (xylulokinase)
- DYRK1B (dual specificity tyrosine phosphorylation regulated kinase 1B)
- JMJD6 (jumonji domain containing 6, arginine demethylase and lysine hydroxylase)
- CCDC40 (coiled-coil domain 40 molecular ruler complex subunit)
- BHLHE40 (basic helix-loop-helix family member e40)
- CENPS (centromere protein S)
- CAPNS1 (calpain small subunit 1)
- C10orf95 (chromosome 10 open reading frame 95)
- CCL5 (C-C motif chemokine ligand 5)
- LPGAT1 (lysophosphatidylglycerol acyltransferase 1)
- DCAF6 (DDB1 and CUL4 associated factor 6)
- CCDC33 (coiled-coil domain containing 33)
- DAG1 (dystroglycan 1)
- DICER1 (dicer 1, ribonuclease III)
- AQP1 (aquaporin 1 (Colton blood group))
- DCPS (decapping enzyme, scavenger)
- FERMT2 (FERM domain containing kindlin 2)
- GOLPH3L (golgi phosphoprotein 3 like)
- CAPRIN1 (cell cycle associated protein 1)
- BNIP3L (BCL2 interacting protein 3 like)
- DCP1A (decapping mRNA 1A)
- IARS2 (isoleucyl-tRNA synthetase 2, mitochondrial)
- AMACR (alpha-methylacyl-CoA racemase)
- EHMT1 (euchromatic histone lysine methyltransferase 1)
- CRX (cone-rod homeobox)
- ATG9A (autophagy related 9A)
- CTTN (cortactin)
- CARMIL1 (capping protein regulator and myosin 1 linker 1)
- KIF14 (kinesin family member 14)
- CCL18 (C-C motif chemokine ligand 18)

Set: CPC012 PC3 6H-BRD-K86472598-10.0
